Gene set: CPC003 HA1E 24H-bufalin-10.0
Species: Homo sapiens
Database: Enrichr library LINCS L1000 Chem Pert
Set type: genes differentially expressed after treatment with a drug or compound
Resource: https://clue.io/

Up-regulated or higher (165):
ADAM22 ADCYAP1 AHCYL2 ANGPT2 ANKRD34C ANXA4 AP2S1 APAF1 APOO ARHGAP28 ARHGAP33 ATXN10 AURKA BAHCC1 BCAR3 BCL10 BCL6 BTN2A2 C11orf71 CA14 CALD1 CASP10 CCDC59 CCL25 CCND2
CD44 CD83 CD8B CEACAM21 CEP104 CFH CGREF1 CH25H CMC2 CSNK1A1 CTBP1 CYP46A1 DCTD DDX28 DHRS7 DHX40 DLX2 DNAAF2 DPM2 DTNA EED EGF ELAC2 EMC7 ENTREP3
ERAP1 EVL FAM234B FRY G3BP2 GAPDH GFAP GIN1 GPC1 GPR107 GRIK1 H2AX H4C5 HAVCR1 HFE HGD HIGD2A HNF4G IER3IP1 IFT81 IL16 IL1R1 ITCH ITGA2B ITGB4
ITPK1 ITSN1 KAT8 KCND3 KCNF1 KCNQ2 KCNS3 KDM5B KLC2 KLHL26 LEPR LMCD1 LOX LPIN1 LSM14A MAP2K5 MAP4 MARS1 MBNL1 MPIG6B MYOZ2 NABP1 NARS2 NFKBIB NPAS1
NPAS2 NPM1 NPM3 NPTN NR4A2 NRIP3 NRP1 NRXN3 NTRK2 NUSAP1 OTOF OXSR1 PANX1 PLPBP PPIC PPP1CA PPP2R3B PRAMEF11 PRCP PRKAG2 PSORS1C2 PTGES PTMA PTPRF RAB3GAP2
RAD50 RAD51C RGL2 RNF19B RNGTT RPL13 RPL23AP32 RPL3 SCAMP1 SEC23A SERPINA6 SERPINB2 SNX13 SORBS1 SPIDR SUB1 SULT1E1 SYK SYT5 TACR1 TAF1A TBC1D1 TCP10L3 TGFB2 TMEM164
TMEM63A TPI1 TRAM2 TSNAXIP1 UTP14A WASHC3 XPO7 ZNF16 ZNF174 ZNF492 ZNF512B ZNF821 ZNF83 ZNF91 ZWINT

Down-regulated or lower (253):
ABCA2, ABCB6, ACAT1, ACKR1, ACOX3, ACSBG1, ADAM20, ADO, AFM, AGK, AICDA, AJAP1, AKAP1, AKAP10, AKT3, ALDH3B1, ALPK3, AP1M2, AP3D1, APIP, APOC4, APPBP2, ARHGAP11A, ARHGAP33, ARMC9,
ARPP19, ASAP3, ASF1A, ASGR2, ASMT, ATF6, ATF7IP, ATP2C1, ATP6V0A2, ATP7A, ATXN7L1, AVIL, B3GALT1, BACE2, BAX, BCLAF1, BGN, BLNK, BLOC1S1, BLVRA, BMP8B, BNC2, BNIP3L, BOP1, BRCA1,
BUB1, C9, CACNB1, CADM4, CALM1, CALM3, CAMK2B, CASP3, CASQ2, CBLL1, CCDC25, CCDC28B, CCDC33, CCHCR1, CCL13, CCL5, CCL8, CCNL2, CCT8L2, CCZ1, CD28, CD4, CD7, CD86, CD8A,
CDK13, CDK9, CDKL3, CEACAM5, CEACAM6, CENPC, CEP135, CEP97, CETN3, CHD3, CHIC2, CHKA, CHRDL1, CHTOP, CLASP2, CLDN18, CLEC4M, CLEC7A, CLN3, CLTB, CLXN, CNPPD1, CNTNAP1, COL19A1, COPB2,
COX8A, CPSF1, CR2, CRBN, CREB1, CREBBP, CREBL2, CRISP1, CRK, CRY1, CSNK2A1, CSPG4, CSTF1, CTNNA1, CTSH, CYB5B, CYLD, CYP2A7, CYP2W1, CYP4B1, DAB2, DAPK1, DAXX, DBP, DCAF6,
DCAF7, DCC, DCK, DCP1A, DDX3X, DEK, DICER1, DKC1, DKK3, DLK2, DNAJC1, DNAJC22, DOCK6, DRD1, DST, DTNB, DYNC2LI1, EEF1D, EFNA4, EGFR, EHMT1, EIF3M, EIF5A, ELAVL1, ELF4,
ELOC, EMC8, EML3, ENTPD2, ESPL1, ETHE1, EVA1B, FADS1, FAM163A, FAM174B, FAM222B, FASTKD2, FGFR2, FN1, GABPB1-IT1, GALR3, GET1, GFI1, GGA1, GJA4, GJA8, GNB5, GNG11, GPR18, GPR65,
GRAMD1C, GRN, GYPA, GZMH, GZMK, H2BC8, H3C11, HAND2, HBQ1, HDGFL3, HEBP1, HESX1, HFE, HIKESHI, HLTF, HMGCS1, IFT122, IHH, IL6, JMJD6, JUN, KDELR2, KIAA0753, KIT, LYRM1,
MAPKAPK2, MNAT1, MPC1, MUC1, NOSIP, NOTCH1, NPEPL1, NPY4R, NR2C2, NR2E1, NT5DC2, NUP133, NUS1P3, OGT, OXSM, PAK6, PAPPA2, PCNX4, PECR, PIK3C2B, PIK3R4, PLPP1, PLS1, PMM2, RAB3A,
RADX, RBM15B, RBM23, RECK, RETREG2, RNMT, RNPS1, RPL39L, RRP8, SCARB1, SKIC2, SLC25A14, SLC75A1, SNCA, SOX11, SPAG7, STIMATE, STXBP2, SUGCT, THAP11, TIMELESS, TLR4, TMED10, TP53BP1, TRIM2,
TWF2, UFM1, UTP25
